Organism: Rattus norvegicus
Source: Enrichr library DrugMatrix
Set type: genes differentially expressed in rat or human cells and tissues after a compound
Resource: https://ntp.niehs.nih.gov/drugmatrix/

Up-regulated or higher (298):
Uso1, Gss, Sar1b, Dnajc15, Nsdhl, E2f5, Mcm5, Ugp2, Ephx1, Eef1b2, Arf5, Mrps24, Higd2a, Psmd13, Tst, Cyp17a1, Cd302, Ccr5, Naxe, Hcfc1r1, Stbd1, Psmb3, Shmt2, CES5, Retsat,
Comt, Nlgn2, Iah1, Cdc42, Gmppa, Myd88, Serpina3m, Pemt, Il6r, Rbm25l1, Lsr, Dctpp1, Sgta, Atp6v1c1, Tmem205, Tmem126a, Hacd2, Slpi, Banf1, Eif4a1, Serpina3n, RGD1563521, Acsl4, Pdia4, Srsf5,
Psmc4, Puf60, Cox14, Tsku, Mcpt1, Ctsh, Polr2c, Eif4g2, Gnmt, Kat2b, Polr2i, G6pd, Cyb5a, Asns, Swi5, Apoa2, Dhrs1, Tacr1, RGD1561181, Abcc6, Tmem14c, Fahd2a, Abtb2, Pcna, Slco1a8,
Atp5mc2, Spc24, Mtarc1, Tmed10, Ubl4a, Nedd8, Bnip1, Sccpdh, Serpind1, Dazap1, Mgat2, Ddx1, Fabp1, Sars1, Tnfrsf9, Rpl10a, Prelid1, Hmga2, Slc27a2, Pgrmc1, Sfr1, Nudt21, Acadvl, Selenop, Lars1,
Ntmt1, Prph, Acaa2, Slc2a2, Tmem141, Gstp1, Rps3a, Hal, Ctsc, Txnip, Cyp2c22, Apoe, Trim28, Hnrnpa1, Mag, Unc5a, Rest, Gemin6, Rab43, Cyp2c11, Slc7a7, Serp1, Rnf8, Sert1, Adh1c,
Mrps16, Kif2c, Fads2, Etf1, Cox19, Pnrc2, Decr1, Ugdh, Smad5, Rps15, Gdf15, Cavin3, Pklr, Mat1a, Msrb1, Bcas2, Taldo1, Fcf1, Cpq, Ppp4r3a, Sdf2l1, Ywhag, Alad, Clcn1, Hand1,
Ndufs7, Sigmar1, Pxmp4, Gjb1, Rack1, Numb, Zfp354a, Eif3g, Mgmt, Kcna2, Ppp1cc, Eif4ebp1, Gckr, Suclg1, Mfsd2a, LOC120101643, Rapsn, Fkbp1a, Rarres2, Pecr, Pdia3, Ube2b, Abcb6, ARD1, Tnfsf12,
Cpt1a, Ccnk, Ces1c, Psme1, Adora1, Bach1, Ppp2r1b, Pabir1, Copb2, Slc10a1, Acly, Mvk, Dapk1, Psma1, Rps11, Prdx4, Mgst1, Khk, Lias, Psmb2, Ndufaf8, Pfkfb1, Kti12, Fasn, Wfdc2,
Pde2a, Sod1, Pon1, Acox2, Gfm1, Cmbl, Eif4e2, Sdhb, Hadh, Tat, S100b, Atp5po, Baat, Nedd4, Map2k5, Sult1e1, Erp29, Fam111a, Nupr1, C8b, RGD1309362, Hpn, Me1, Psmd3, Clpp,
Klkb1, Ugt2b15, Ehhadh, Nptxr, Mgat1, Usp3, Cdk1, Hsd17b6, Tubb4b, Psmb10, Tpsb2, Vps29, Orm1, Pmvk, C18h18orf32, Dus1l, Acads, Cyp2a2, Pigu, Clk4, Glyatl2, Mbd3, P4hb, Emc6, Ndufb8,
Agxt2, Mrps11, Gnb1, Hoga1, Ube2z, Acaa1b, Mrpl16, Rps19, Gc, Crem, Slc25a20, Tuba1b, Herpud1, Isca2, Pcsk7, Pdk1, Hadhb, Haao, Adora3, Gldc, Mrpl17, Cyp2c6, Odc1, Sec22b, Polg2,
Gstm1, Gsta3, Coa5, Apoa1, Bsg, Psmb7, Kynu, Alb, Chst10, Hrg, Fgb, Galnt5, Slc37a4, Proc, Sms, C4bpa, Samm50, Eif2s1, Mrps9, Gsta2, Akr1a1, Pfdn1, Ptgis

Down-regulated or lower (302):
Aadac, Aadat, Abca8a, Acadl, Acadm, Acox1, Acp2, Acta2, Adi1, Adipor2, Adtrp, Agt, Ahcy, Ak2, Ak3, Akr1c14, Aldh3a2, Aldh6a1, Amacr, Amfr, Ang, Apcs, Apoa5, Apoc1, As3mt,
Asgr1, Asic3, Atp1b1, Atp5f1a, Atp5f1c, Atp5mc1, Atp5mc3, Atp5mf, Atp6ap2, Azgp1, Bcap31, Bkgd, Bola1, Btg2, C17h6orf62-ps1, C1qa, C1qb, C1qc, C2, C3, C4bpb, C5l1, C9, Ca3, Ca5a,
Carhsp1, Cbs, Ccl6, Cd14, Cd74, Cdc50a, Cdh1, Cdo1, Cdv3l1, Cept1, Cfi, Chchd3, Chmp5, Chpt1, Cisd1, Clcc1, Clp1, Clpx, Cmpk1, Cops9, Cp, Cpb2, Cpeb4, Creg1, Csrp1,
Cxcl12, Cxxc5, Cycs, Cyp1a2, Cyp2e1, Cyp3a18, Cyp3a23-3a1, Cyp4f6, Cyp7a1, Dab2ip, Dcxr, Ddc, Ddx24, Ddx6, Depp1, Dgat2, Dhtkd1, Dio1, Dnase1l3, Ece1, Eef2, Ei24, Emc3, Ephx2, Esd,
Etfb, Ethe1, F10, F5, Fbp1, Fbxo9, Fcgrt, Fetub, Fmo5, Fn3k, Ftcd, Furin, G0s2, Gabarap, Gamt, Gbe1, Gchfr, Gda, Ghdc, Glod5, Glul, Grhpr, Grpel1, Gstt3, Gucy1b2,
Hao2, Hectd1, Helz2, Hexa, Hhex, Hmgcs1, Hnrnpk, Hnrnpm, Hp, Hrk, Hspa5, Ibsp, Id2, Insig2, Itih4, Kank1, Kdelr2, Pnp, Lamp1, Lamp2, Lamtor2, Lcat, Ldha, Ldhal1, Lipc,
Lman1, LOC100125365, LOC685548, Lypla1, Lyve1, Macrod1, Mal2, Maob, Marchf6, Mdh2, Mif, Mpc1, Mrfap1, Mrps35, Msmo1, Mst1, Mtarc2, Mxd4, Ndel1, Ndfip1, Ndufa3, Ndufa5, Ndufb10, Ndufv2, Nfe2l2,
Nipsnap3a, Nit2, Nme2, Npc2, Nr0b2, Oas1k, Osgin1, Otc, Pah, Pck1, Pdk4, Peli1, Perp, Pex5, Pgap6, Pgk1, Phb2, Pigr, Plbd2, Plg, Plpp3, Pnrc1, Pon2, Popdc2, Ppa1,
Ppif, Prodh1, Psma4, Psma5, Psmd2, Pttg1ip, Pxmp2, Pyroxd2, Rad23b, Rbis, Rbp1, Rdh5, Reep6, RGD1564906, RGD1565157, RGD1565889, Rhog, Rida, Rnase4, Rnasek, Rnf128, Rnls, Rpl10, Rpl12, Rpl23,
Rpl32, Rpl35a, Rpl39, Rpl6, Rps10, Rps17, Rps20, Rps6, Rps8, Rrp7a, RT1-Da, Sc5d, Scn4a, Scp2, Sdhd, Selenof, Selenow, Serf2, Serpina10, Serpina3c, Serpini2, Skic8, Slc19a2, Slc22a1, Slc22a18,
Slc25a30, Slco2b1, Snrnp25, Spon2, Spp2, St3gal6, Stac3, Stard10, Stmp1, Stt3b, Sult1a1, SULT1C1, Sult2a1, Tbca, Tcp1, Tent2, Tfrc, Tgoln2, Thada, Timm10, Tm4sf4, Tmed2, Tmed7, Tmed9, Tmem150a,
Tmem176a, Tmem256, Tpt1, Trappc13, Tsc22d1, Tspan12, Ttn, Txn1, Tyrobp, Ubl3, UGT1A6, Upb1, Uqcrc2, Uqcrh, Urah, Usp18, Vdac2, Vdac3, Vegfa, Vps51, Vtn, Wbp1l, Xpo7, Xylb, Yipf1,
Zfand6, Zfp36l1

Gene set: Aspirin-375 mg/kg in Corn Oil-Rat-Liver-3d
